Set: CRCGN015_HEPG2_48H:C14
Species: Homo sapiens
Database: Harmonizome dataset Carcinogenome Chemical Perturbation Carcinogenicity Signatures
Description: oxyquinoline 33.82 um perturbation at 48 h in HEPG2 (Carcinogenome)
Set type: small molecule perturbation
Association: gene-small molecule perturbation associations by differential expression of gene following small molecule perturbation
Measurement: gene expression by L1000 assay

Increased expression (10):
- SUV39H1 (SUV39H1 histone lysine methyltransferase)
- CIAO3 (cytosolic iron-sulfur assembly component 3)
- IGHMBP2 (immunoglobulin mu DNA binding protein 2)
- TIAM1 (TIAM Rac1 associated GEF 1)
- C2CD2 (C2 calcium dependent domain containing 2)
- COPS7A (COP9 signalosome subunit 7A)
- ILK (integrin linked kinase)
- CSF3R (colony stimulating factor 3 receptor)
- SNRNP35 (small nuclear ribonucleoprotein U11/U12 subunit 35)
- CRELD2 (CRELD disulfide isomerase 2)

Decreased expression (8):
MT1X, NRIP1, CDC20, PLIN2, HPRT1, PCCB, TM9SF3, DDX10
